Organism: Homo sapiens
Source: Harmonizome dataset Tahoe Therapeutics Tahoe 100M Perturbation Atlas
Set type: drug perturbation
Association: gene-drug perturbation associations by differential expression of gene following drug perturbation
Measurement: gene expression by RNA-seq

Increased expression (100):
- SPAG9 (sperm associated antigen 9)
- WAC (WW domain containing adaptor with coiled-coil)
- SETD5 (SET domain containing 5)
- TRA2A (transformer 2 alpha homolog)
- KMT2E (lysine methyltransferase 2E (inactive))
- CAPRIN2 (caprin family member 2)
- RBM39 (RNA binding motif protein 39)
- TFG (trafficking from ER to golgi regulator)
- FMNL2 (formin like 2)
- HNRNPU (heterogeneous nuclear ribonucleoprotein U)
- TOP2B (DNA topoisomerase II beta)
- BCLAF1 (BCL2 associated transcription factor 1)
- MAP3K2 (mitogen-activated protein kinase kinase kinase 2)
- FXR1 (FMR1 autosomal homolog 1)
- OGA (O-GlcNAcase)
- CBFA2T2 (CBFA2/RUNX1 partner transcriptional co-repressor 2)
- QKI (QKI, KH domain containing RNA binding)
- GPBP1 (GC-rich promoter binding protein 1)
- ASXL1 (ASXL transcriptional regulator 1)
- HELZ (helicase with zinc finger)
- KDM6A (lysine demethylase 6A)
- ZNF292 (zinc finger protein 292)
- SREK1 (splicing regulatory glutamic acid and lysine rich protein 1)
- HSP90AB1 (heat shock protein 90 alpha family class B member 1)
- RNF145 (ring finger protein 145)
- RBFOX2 (RNA binding fox-1 homolog 2)
- NAP1L1 (nucleosome assembly protein 1 like 1)
- MARCHF6 (membrane associated ring-CH-type finger 6)
- PDS5B (PDS5 cohesin associated factor B)
- AHCTF1 (AT-hook containing transcription factor 1)
- PTK2 (protein tyrosine kinase 2)
- TXNRD1 (thioredoxin reductase 1)
- GOLGA2 (golgin A2)
- KTN1 (kinectin 1)
- HSP90B1 (heat shock protein 90 beta family member 1)
- LRRFIP2 (LRR binding FLII interacting protein 2)
- UBA6 (ubiquitin like modifier activating enzyme 6)
- ATP13A3 (ATPase 13A3)
- RAB6A (RAB6A, member RAS oncogene family)
- ARID2 (AT-rich interaction domain 2)
- COG5 (component of oligomeric golgi complex 5)
- NUP58 (nucleoporin 58)
- RBPJ (recombination signal binding protein for immunoglobulin kappa J region)
- HILPDA (hypoxia inducible lipid droplet associated)
- PUM1 (pumilio RNA binding family member 1)
- PDGFA (platelet derived growth factor subunit A)
- TSC22D2 (TSC22 domain family member 2)
- MORF4L1 (mortality factor 4 like 1)
- ATP2A2 (ATPase sarcoplasmic/endoplasmic reticulum Ca2+ transporting 2)
- SNX14 (sorting nexin 14)
- HIVEP2 (HIVEP zinc finger 2)
- KLHL24 (kelch like family member 24)
- PHC3 (polyhomeotic homolog 3)
- WDR43 (WD repeat domain 43)
- RSRC2 (arginine and serine rich coiled-coil 2)
- CUL3 (cullin 3)
- NPEPPS (aminopeptidase puromycin sensitive)
- GOLT1B (golgi transport 1B)
- KMT2C (lysine methyltransferase 2C)
- NOP58 (NOP58 ribonucleoprotein)
- LUC7L3 (LUC7 like 3 pre-mRNA splicing factor)
- XPO1 (exportin 1)
- PAWR (pro-apoptotic WT1 regulator)
- ANKRD11 (ankyrin repeat domain 11)
- NPM1 (nucleophosmin 1)
- SEC23A (SEC23 homolog A, COPII component)
- CRY1 (cryptochrome circadian regulator 1)
- YAP1 (Yes1 associated transcriptional regulator)
- HBP1 (HMG-box transcription factor 1)
- SET (SET nuclear proto-oncogene)
- HYCC1 (hyccin PI4KA lipid kinase complex subunit 1)
- RAD23B (RAD23 nucleotide excision repair protein B)
- TIAL1 (TIA1 cytotoxic granule associated RNA binding protein like 1)
- NBAS (NBAS subunit of NRZ tethering complex)
- SEC24D (SEC24 homolog D, COPII component)
- SEC24A (SEC24 homolog A, COPII component)
- GOLGA4 (golgin A4)
- DGKD (diacylglycerol kinase delta)
- SCAF11 (SR-related CTD associated factor 11)
- PPP1R2 (protein phosphatase 1 regulatory inhibitor subunit 2)
- UBE2E2 (ubiquitin conjugating enzyme E2 E2)
- SDC4 (syndecan 4)
- CCDC93 (CCC complex scaffolding subunit CCDC93)
- FAM193A (family with sequence similarity 193 member A)
- TMEM39A (transmembrane protein 39A)
- SPDYA (speedy/RINGO cell cycle regulator family member A)
- PJA2 (praja ring finger ubiquitin ligase 2)
- ABTB2 (ankyrin repeat and BTB domain containing 2)
- CHD1 (chromodomain helicase DNA binding protein 1)
- SUCO (SUN domain containing ossification factor)
- RPL14 (ribosomal protein L14)
- TPR (translocated promoter region, nuclear basket protein)
- COPA (coat protein complex I subunit alpha)
- MTMR3 (myotubularin related protein 3)
- TOP1 (DNA topoisomerase I)
- BRD2 (bromodomain containing 2)
- TENT2 (terminal nucleotidyltransferase 2)
- UGCG (UDP-glucose ceramide glucosyltransferase)
- TM9SF2 (transmembrane 9 superfamily member 2)
- RLF (RLF zinc finger)

Decreased expression (100):
- GAPDH (glyceraldehyde-3-phosphate dehydrogenase)
- VIM (vimentin)
- TMSB10 (thymosin beta 10)
- LDHA (lactate dehydrogenase A)
- RPL35A (ribosomal protein L35a)
- LOC112694756 (uncharaterized LOC112694756)
- PTMA (prothymosin alpha)
- ZBTB20 (zinc finger and BTB domain containing 20)
- IMMP2L (inner mitochondrial membrane peptidase subunit 2)
- SEMA3A (semaphorin 3A)
- CALM1 (calmodulin 1)
- TPT1 (tumor protein, translationally-controlled 1)
- DPYD (dihydropyrimidine dehydrogenase)
- APOLD1 (apolipoprotein L domain containing 1)
- SMYD3 (SET and MYND domain containing 3)
- RPLP1 (ribosomal protein lateral stalk subunit P1)
- IGF2 (insulin like growth factor 2)
- BPTF (bromodomain PHD finger transcription factor)
- SLC38A2 (solute carrier family 38 member 2)
- CD44 (CD44 molecule (IN blood group))
- AHNAK (AHNAK nucleoprotein)
- ATXN1 (ataxin 1)
- NT5E (5'-nucleotidase ecto)
- ATG7 (autophagy related 7)
- ZC3HAV1 (zinc finger CCCH-type containing, antiviral 1)
- DNER (delta/notch like EGF repeat containing)
- SEMA3C (semaphorin 3C)
- SMC4 (structural maintenance of chromosomes 4)
- FLNB (filamin B)
- TGFBR2 (transforming growth factor beta receptor 2)
- THSD4 (thrombospondin type 1 domain containing 4)
- ACTG1 (actin gamma 1)
- PITPNC1 (phosphatidylinositol transfer protein cytoplasmic 1)
- FBXL7 (F-box and leucine rich repeat protein 7)
- OSMR (oncostatin M receptor)
- GNAS (GNAS complex locus)
- BRCA2 (BRCA2 DNA repair associated)
- TPI1 (triosephosphate isomerase 1)
- UMAD1 (UBAP1-MVB12-associated (UMA) domain containing 1)
- ATG10 (autophagy related 10)
- HMGA2 (high mobility group AT-hook 2)
- IL1RAP (interleukin 1 receptor accessory protein)
- TM4SF1 (transmembrane 4 L six family member 1)
- RPL23 (ribosomal protein L23)
- DLG1 (discs large MAGUK scaffold protein 1)
- AP3B1 (adaptor related protein complex 3 subunit beta 1)
- VPS13C (vacuolar protein sorting 13 homolog C)
- MYO9A (myosin IXA)
- MBD5 (methyl-CpG binding domain protein 5)
- PHLDB2 (pleckstrin homology like domain family B member 2)
- CANX (calnexin)
- C6orf62 (chromosome 6 open reading frame 62)
- PKM (pyruvate kinase M1/2)
- BABAM2 (BRISC and BRCA1 A complex member 2)
- RPLP0 (ribosomal protein lateral stalk subunit P0)
- YWHAB (tyrosine 3-monooxygenase/tryptophan 5-monooxygenase activation protein beta)
- ANLN (anillin, actin binding protein)
- ANKHD1 (ankyrin repeat and KH domain containing 1)
- KIF5B (kinesin family member 5B)
- RNF213 (ring finger protein 213)
- DST (dystonin)
- ERCC6L2 (ERCC excision repair 6 like 2)
- NALCN (sodium leak channel, non-selective)
- PARD3 (par-3 family cell polarity regulator)
- SGO2 (shugoshin 2)
- TNRC6B (trinucleotide repeat containing adaptor 6B)
- HDAC9 (histone deacetylase 9)
- DDX5 (DEAD-box helicase 5)
- ZNF609 (zinc finger protein 609)
- PCNX4 (pecanex 4)
- ARHGEF28 (Rho guanine nucleotide exchange factor 28)
- ITPR2 (inositol 1,4,5-trisphosphate receptor type 2)
- TRIM56 (tripartite motif containing 56)
- VPS13B (vacuolar protein sorting 13 homolog B)
- TAOK3 (TAO kinase 3)
- TNRC18 (trinucleotide repeat containing 18)
- TRIP12 (thyroid hormone receptor interactor 12)
- EFNA5 (ephrin A5)
- PDE4D (phosphodiesterase 4D)
- MYADM (myeloid associated differentiation marker)
- FNIP1 (folliculin interacting protein 1)
- ETV6 (ETS variant transcription factor 6)
- HLA-C (major histocompatibility complex, class I, C)
- RSF1 (remodeling and spacing factor 1)
- FMN1 (formin 1)
- FBXL17 (F-box and leucine rich repeat protein 17)
- RERE (arginine-glutamic acid dipeptide repeats)
- BBS9 (Bardet-Biedl syndrome 9)
- WWOX (WW domain containing oxidoreductase)
- RRBP1 (ribosome binding protein 1)
- TUBB4B (tubulin beta 4B class IVb)
- AGAP1 (ArfGAP with GTPase domain, ankyrin repeat and PH domain 1)
- PRH1 (proline rich protein HaeIII subfamily 1)
- BASP1 (brain abundant membrane attached signal protein 1)
- MAPKAP1 (MAPK associated protein 1)
- EXOC4 (exocyst complex component 4)
- PRSS23 (serine protease 23)
- DIAPH3 (diaphanous related formin 3)
- RPLP2 (ribosomal protein lateral stalk subunit P2)
- DYNC1H1 (dynein cytoplasmic 1 heavy chain 1)

Gene list: Indacaterol (maleate)_SW 1271
Indacaterol (maleate) perturbation in SW 1271 cell line (Tahoe Therapeutics)
